Organism: Homo sapiens
Source: Enrichr library LINCS L1000 Chem Pert
Set type: genes differentially expressed after treatment with a drug or compound
Resource: https://clue.io/

Up-regulated or higher (93):
- ITGA4 (integrin subunit alpha 4)
- CYP2R1 (cytochrome P450 family 2 subfamily R member 1)
- BATF (basic leucine zipper ATF-like transcription factor)
- TFEB (transcription factor EB)
- OLFML2B (olfactomedin like 2B)
- GNAT1 (G protein subunit alpha transducin 1)
- DTL (denticleless E3 ubiquitin protein ligase adapter)
- ALPK1 (alpha kinase 1)
- CWH43 (cell wall biogenesis 43 C-terminal homolog)
- HTR5A (5-hydroxytryptamine receptor 5A)
- APOE (apolipoprotein E)
- PTCD1 (pentatricopeptide repeat domain 1)
- GNB5 (G protein subunit beta 5)
- INF2 (inverted formin 2)
- DNAJC6 (DnaJ heat shock protein family (Hsp40) member C6)
- ITGB5 (integrin subunit beta 5)
- TAPBPL (TAP binding protein like)
- YIPF1 (Yip1 domain family member 1)
- IL13RA1 (interleukin 13 receptor subunit alpha 1)
- FBXO24 (F-box protein 24)
- HSPA1L (heat shock protein family A (Hsp70) member 1 like)
- LMO4 (LIM domain only 4)
- GGCX (gamma-glutamyl carboxylase)
- IVD (isovaleryl-CoA dehydrogenase)
- DGCR6L (DiGeorge syndrome critical region gene 6 like)
- MYO10 (myosin X)
- CHRDL1 (chordin like 1)
- CTRB2 (chymotrypsinogen B2)
- TNFRSF11B (TNF receptor superfamily member 11b)
- ING1 (inhibitor of growth family member 1)
- BBIP1 (BBSome interacting protein 1)
- PTPN12 (protein tyrosine phosphatase non-receptor type 12)
- GUF1 (GTP binding elongation factor GUF1)
- HNRNPA3 (heterogeneous nuclear ribonucleoprotein A3)
- KDM4A (lysine demethylase 4A)
- RNF19A (ring finger protein 19A, RBR E3 ubiquitin protein ligase)
- KIF25 (kinesin family member 25)
- DNM1L (dynamin 1L)
- MPP3 (MAGUK p55 scaffold protein 3)
- BAIAP2 (BAR/IMD domain containing adaptor protein 2)
- ATN1 (atrophin 1)
- GMFB (glia maturation factor beta)
- MSH6 (mutS homolog 6)
- CTTN (cortactin)
- LILRB3 (leukocyte immunoglobulin like receptor B3)
- HUS1 (HUS1 checkpoint clamp component)
- ABCE1 (ATP binding cassette subfamily E member 1)
- KCNK5 (potassium two pore domain channel subfamily K member 5)
- ARHGAP28 (Rho GTPase activating protein 28)
- RTN3 (reticulon 3)
- B9D2 (B9 domain containing 2)
- PTPN22 (protein tyrosine phosphatase non-receptor type 22)
- PTGDR (prostaglandin D2 receptor)
- MACO1 (macoilin 1)
- ZWINT (ZW10 interacting kinetochore protein)
- NOTCH1 (notch receptor 1)
- DTX2 (deltex E3 ubiquitin ligase 2)
- GOLGA1 (golgin A1)
- AGPAT1 (1-acylglycerol-3-phosphate O-acyltransferase 1)
- CASP6 (caspase 6)
- IL16 (interleukin 16)
- NAXD (NAD(P)HX dehydratase)
- DSG2 (desmoglein 2)
- COMMD4 (COMM domain containing 4)
- GSDME (gasdermin E)
- ACTB (actin beta)
- CASP1 (caspase 1)
- TDRD3 (tudor domain containing 3)
- JUN (Jun proto-oncogene, AP-1 transcription factor subunit)
- IFNW1 (interferon omega 1)
- GMNN (geminin DNA replication inhibitor)
- ST8SIA3 (ST8 alpha-N-acetyl-neuraminide alpha-2,8-sialyltransferase 3)
- ADK (adenosine kinase)
- CLCN7 (Cl-/H+ antiporter 7)
- PPIA (peptidylprolyl isomerase A)
- CBLL1 (Cbl proto-oncogene like 1)
- FOXI1 (forkhead box I1)
- COL4A3 (collagen type IV alpha 3 chain)
- PPFIBP2 (PPFIB scaffold protein 2)
- TBX10 (T-box transcription factor 10)
- ARHGAP33 (Rho GTPase activating protein 33)
- PPP1R17 (protein phosphatase 1 regulatory subunit 17)
- ANK1 (ankyrin 1)
- CDC14A (cell division cycle 14A)
- ZXDB (zinc finger X-linked duplicated B)
- HLA-F-AS1 (HLA-F antisense RNA 1)
- PPP2R5C (protein phosphatase 2 regulatory subunit B'gamma)
- NIPSNAP1 (nipsnap homolog 1)
- OR2B2 (olfactory receptor family 2 subfamily B member 2)
- TM4SF1 (transmembrane 4 L six family member 1)
- CA12 (carbonic anhydrase 12)
- ZXDC (ZXD family zinc finger C)
- GNL3L (G protein nucleolar 3 like)

Down-regulated or lower (97):
- ADAM3A (ADAM metallopeptidase domain 3A (pseudogene))
- ADCK2 (aarF domain containing kinase 2)
- ADGRB3 (adhesion G protein-coupled receptor B3)
- ADRB2 (adrenoceptor beta 2)
- ADSS2 (adenylosuccinate synthase 2)
- AGL (amylo-alpha-1,6-glucosidase and 4-alpha-glucanotransferase)
- ANKRD2 (ankyrin repeat domain 2)
- ANXA2 (annexin A2)
- ARHGAP25 (Rho GTPase activating protein 25)
- ARHGAP35 (Rho GTPase activating protein 35)
- ARHGEF2 (Rho/Rac guanine nucleotide exchange factor 2)
- ASB1 (ankyrin repeat and SOCS box containing 1)
- ASS1 (argininosuccinate synthase 1)
- ATP6V1D (ATPase H+ transporting V1 subunit D)
- ATP9A (ATPase phospholipid transporting 9A)
- ATXN7L1 (ataxin 7 like 1)
- AURKA (aurora kinase A)
- AZGP1 (alpha-2-glycoprotein 1, zinc-binding)
- BABAM2 (BRISC and BRCA1 A complex member 2)
- BCAT2 (branched chain amino acid transaminase 2)
- BCLAF1 (BCL2 associated transcription factor 1)
- BGN (biglycan)
- BTC (betacellulin)
- C10orf95 (chromosome 10 open reading frame 95)
- CALR (calreticulin)
- CAPNS1 (calpain small subunit 1)
- CAPRIN1 (cell cycle associated protein 1)
- CCDC81 (coiled-coil domain containing 81)
- CCPG1 (cell cycle progression 1)
- CD7 (CD7 molecule)
- CDK10 (cyclin dependent kinase 10)
- CDKL5 (cyclin dependent kinase like 5)
- CES3 (carboxylesterase 3)
- CHRNA4 (cholinergic receptor nicotinic alpha 4 subunit)
- CHST3 (carbohydrate sulfotransferase 3)
- CIAO3 (cytosolic iron-sulfur assembly component 3)
- CIB2 (calcium and integrin binding family member 2)
- CLDN7 (claudin 7)
- CLSTN1 (calsyntenin 1)
- CPNE6 (copine 6)
- CREBL2 (cAMP responsive element binding protein like 2)
- CYP2D6 (cytochrome P450 family 2 subfamily D member 6 (gene/pseudogene))
- DAXX (death domain associated protein)
- DDOST (dolichyl-diphosphooligosaccharide--protein glycosyltransferase non-catalytic subunit)
- DDX27 (DEAD-box helicase 27)
- DEGS1 (delta 4-desaturase, sphingolipid 1)
- DENR (density regulated re-initiation and release factor)
- DICER1 (dicer 1, ribonuclease III)
- DUSP3 (dual specificity phosphatase 3)
- ECEL1 (endothelin converting enzyme like 1)
- EED (embryonic ectoderm development)
- EIF4EBP1 (eukaryotic translation initiation factor 4E binding protein 1)
- ELK4 (ETS transcription factor ELK4)
- EPB41L1 (erythrocyte membrane protein band 4.1 like 1)
- EPHA3 (EPH receptor A3)
- ERG (ETS transcription factor ERG)
- ESS2 (ess-2 spliceosome associated protein)
- FAM13A (family with sequence similarity 13 member A)
- FIRRM (FIGNL1 interacting regulator of recombination and mitosis)
- FMO2 (flavin containing dimethylaniline monoxygenase 2)
- FOLH1 (folate hydrolase 1)
- GALNT2 (polypeptide N-acetylgalactosaminyltransferase 2)
- GATA3 (GATA binding protein 3)
- GBE1 (1,4-alpha-glucan branching enzyme 1)
- GDF2 (growth differentiation factor 2)
- GDI2 (GDP dissociation inhibitor 2)
- GMIP (GEM interacting protein)
- GNB1 (G protein subunit beta 1)
- GP2 (glycoprotein 2)
- H2BC5 (H2B clustered histone 5)
- H3C11 (H3 clustered histone 11)
- HHLA1 (HHLA1 neighbor of OC90)
- HNRNPH2 (heterogeneous nuclear ribonucleoprotein H2)
- IQCH (IQ motif containing H)
- JMJD6 (jumonji domain containing 6, arginine demethylase and lysine hydroxylase)
- KRT32 (keratin 32)
- LAGE3 (L antigen family member 3)
- LYST (lysosomal trafficking regulator)
- MAPKAPK5 (MAPK activated protein kinase 5)
- MYL9 (myosin light chain 9)
- NPC1 (NPC intracellular cholesterol transporter 1)
- OXCT1 (3-oxoacid CoA-transferase 1)
- PARP2 (poly(ADP-ribose) polymerase 2)
- PGRMC1 (progesterone receptor membrane component 1)
- PIGB (phosphatidylinositol glycan anchor biosynthesis class B)
- PPIB (peptidylprolyl isomerase B)
- PPID (peptidylprolyl isomerase D)
- PTPN13 (protein tyrosine phosphatase non-receptor type 13)
- RETREG2 (reticulophagy regulator family member 2)
- SH3BP5 (SH3 domain binding protein 5)
- SLC25A16 (solute carrier family 25 member 16)
- STAT5B (signal transducer and activator of transcription 5B)
- TNFRSF4 (TNF receptor superfamily member 4)
- VCAN (versican)
- XBP1 (X-box binding protein 1)
- ZC2HC1C (zinc finger C2HC-type containing 1C)
- ZMIZ1 (zinc finger MIZ-type containing 1)

Set: CPC014 A549 24H-hy-70044-10.0
